Gene list: Rfx2 Key Regulator Spermiogenesis GSE74961 1
Species: Mus musculus
Database: Enrichr library RNAseq Automatic GEO Signatures Mouse
Study: GSE74961
Set type: genes differentially expressed between conditions of a GEO RNA-seq study

Up-regulated or higher (250):
Zfp1009, Slc45a1, Pemt, Hint2, Meox2, Jade2, Msr1, Penk, Prrt2, Nicn1, Slc13a4, Cdcp3, Gm6368, Tubb2a, Ston1, Mnx1, Lmod3, Sytl3, Slc2a10, Epgn, BC049352, Gm17081, Notch4, Rps6kc1, Gm10601,
Flot2, Klhl18, Gnaz, P2ry6, BB114814, Sptlc3, Relb, Gm7516, Zfr2, Ptprk, Camta2, Styxl2, Gm5859, Csad, Pcsk1, Sec31b, Cdhr3, Ak5, Scp2, Ppie, Smad3, Abca13, Hdac1-ps, Dnai1, Gm28438,
2610005L07Rik, Wasf1, Abcb9, Sec14l2, Sdk2, Dag1, Zfp352, Spink4, Pla2g4f, Stxbp3, Gm26661, 4930515G13Rik, Hhatl, Atp6v0d2, Nmrk1, Pou2f3, Rrh, Nacc1, Ros1, Decr2, Kctd4, Lrrtm1, Rgs7, Alad, Agbl4,
Cd83, Nps, Zbtb40, Sema4f, Layn, Gad1, Ptpn14, H2-Aa, Gm5305, Col5a1, Adamts16, Vtcn1, Entpd8, Ribc2, Tmem79, Cd74, Cldn23, Anks6, Vipr1, Klhl31, Fhip1b, Cdkl4, Reep2, Sv2b, Tctn1,
Mypn, Pold4, Pnpla1, 2010001K21Rik, H1f10, Gm20772, Aldob, Tmem40, Myof, Dbn1, Gm5395, Cbx3-ps7, Abcg5, Plpp2, Entpd3, Gm12671, Slc51a, Hcn1, Dnajc6, Zfp862-ps, 6820431F20Rik, Dock5, Kcnk2, Cacng7, Fcamr,
Gm10620, Krt76, Rpl21-ps15, Gm20814, Arg2, Galnt2, Art1, Ptprm, Gm21769, Exoc3l4, A530064D06RIK, Bend5, Atp12a, Sbsn, Zfp69, Pkp1, Sco2, 1700020N01Rik, Hspb1, Ankrd24, Lrrc56, Pou2af1, 9330151L19Rik, Or13c7e, H2-M10.3,
Pin1rt1, Ptgds, Rpgrip1l, Cbx6, Chrnb4, Ift81, Slc6a19, Gm10052, Cacna1c, Grik1, Gm2427, Galnt6, Ca4, Ptms, Vil1, Cyb561d1, Mgam, Trpv5, Ntan1, Mast3, Gm10557, Ddx31, Pld4, Rftn1, Egr1,
Dmrta2, Krt1, Trim72, Afap1l1, Dll3, Spdef, Gpa33, Ntmt2, Adamtsl1, Sarm1, Ramp1, Pnliprp2, Gm10359, Arnt2, Dnah9, Fchsd1, Pip, Dlgap2, Elf5, Sec14l1, Rbbp8nl, Pglyrp2, Cfap119, Apold1, Slc26a6,
Dusp18, Fam151a, Sema4g, Klhl6, Fam221b, Ccl1, Npb, Mybpc1, Ren1, Txndc11, Gm38317, Prkcb, H2-Eb1, Neu2, Atp8b4, Batf, Trdn, Spa17, Prr16, Fam3d, Celf4, Rit1, Cfap251, Capn9, Cd79a,
Tns4, Gm6077, Nrn1, Tmem266, Sh3bp4, Grm4, Htr3a, Grik3, Cpsf4l, Rab3b, Il6ra, Tjap1, Cyp2c55, Tnfrsf21, Ccdc13, Csn2, Gm13303, Foxl1, Ift74, Adamtsl2, Aplf, Zfp27, Ehf, Odad3, Fah

Down-regulated or lower (250):
Ttc29, Lmo7, Slc1a7, Apoh, 4930444P10Rik, Pwwp4c, Slc14a2, Ccdc39, Pdzk1ip1, Tmem225, Lrrc43, Adgrl3, 4933402D24Rik, Sh2d6, Kif6, Erich6b, Pde9a, Syna, D130043K22Rik, Dpys, Cdk20, Ttll6, 4930562C15Rik, Ckmt2, Wdr38,
Odad2, Arl13a, Samt2b, Ak9, Sema4a, Cep128, Gm9837, Dbndd1, Lrrc34, Gm6244, Pwwp4a, Cnga3, Cacng8, 1700109H08Rik, Glipr1l1, Gpc1, Fem1al, Ankrd7, Sel1l2, Krt73, Gm1758, Lrriq4, Or2ag2b, Cimap3, Ppfia2,
Rsph9, Gm28802, Rnf112, Tmem232, Tpte, Zfp423, 4933405L10Rik, BB019430, Efcab10, Ankmy1, Ankrd55, Mroh9, Limd1, Cimap1c, Spats1, 4930564D02Rik, Spag8, Zscan10, Cfap95, Trbc2, Ccdc110, Ebf2, Pwwp4d, Bltp3a, Tmem178b,
Tmem130, Dynlrb2, 1700018F24Rik, Drc1, Rsph10b, Rhobtb2, Ccdc40, Dnali1, Trpm6, Bean1, Adam26a, Cfap53, Nnmt, 1700003H04Rik, Spag17, AC087559.2, Coxfa4l2, Dnah6, Fam161a, Pheta2, Abhd14a, Zswim2, Lkaaear1, Fbxw25, Drc2,
Tektl1, Tex21, Pcdh1, Esrra, Ccdc180, Cimip1, Eif2b4, Ccdc74a, Gm21872, Spata31f1d, BC022687, Jph4, Mgat4f, Tnc, Gsdmc4, Ca2, Daw1, Smim45, Gm3012, Orai2, Efhc1, Tmem89, Wdr97, Cfap157, DUSP13,
Ccdc175, Lrrc23, 1700012B09Rik, Gm12695, Dnai2, Potefam1, Apobec4, 1700073E17Rik, Fmnl1, Gm21977, Ndufs5, Znf41-ps, Gm42791, Tmod2, Dnajb13, Ccdc42, Cep131, Samt2, Rnf32, Zc2hc1c, Aldh3b2, Katnal1, Kcnj9, Gm21440, Enkur,
Pias1, Cfap91, Ppil6, Cfap263, Cfap52, Samt4, Epcip, Capsl, Ncan, 1700024G13Rik, Cibar2, Zfp474, Ppp1r42, RP24-160I20.1, Cyp2u1, Ttc16, Cntn6, Mipep, Lmntd2, Cfap46, C7, Iqub, Saxo4, Armc2, Il20ra,
Aldh3b1, 4930480E11Rik, Flrt3, Dcdc2a, Btbd16, Ccdc24, Fam131a, Ttc6, Rab36, Ccdc198, Dnai4, Tekt4, Meltf, Cfap161, Nwd1, Cfap70, Rab27a, Ms4a13, Or2ag15, Dnah10, Erich6, Gm20850, Umodl1, Pwwp4b, Thnsl1,
Ms4a20, Tln2, Inpp5d, RP23-413F14.3, 1700008O03Rik, Prss40, Cfap43, Got1l1, Slc6a7, Fbxw10, Atxn7l1, Fat3, Samt3, Atp6v1b1, Slco1a7, Drc7, Cfap107, Prss44, Adam21, Itga1, Gdap1, B4galnt3, Cfap45, Gm14288, Lrrc10b,
Dlec1, Pkhd1, Lrp2bp, Cimip2c, Spef2, Adgrf3, Hnf1b, Gm10413, Ppp6r2, Cdkl1, Xirp1, Dtx3, Necab2, Zfp57, Sag, Stk33, 9530002B09Rik, Adam11, Dio1, Tsga10ip, Rfx3, Spata31f1b, Tspyl5, Ttll3, Tmc1
